Organism: Homo sapiens
Source: CM4AI KOLF21J CRISPRi Gene Perturbation Atlas, Harmonizome

Up-regulated genes (217):
RBP4, EPB42, ACER1, ANGPTL5, GSG1L, TPSD1, SLX9, ST6GALNAC1, ZMYND12, DYNLRB2, CLDN14, PRR15L, C18orf63, CCDC85B, WNT9B, SLC25A12, OXT, CASP4, NUCLEOLIN, GOLGA6A, EVI2A, TPMT, RNF224, NDP, NPIPA7,
TRIM27, MSX2, PRPH, SLC22A4, TACR2, ROPN1L, BTNL8, CDH5, TRIM72, BRWD3, NAP1L1, ABCB11, TRIR, CAMK2A, IRX4, OTP, TBC1D21, FCN3, TLR6, RCVRN, SMYD1, MUSTN1, FOXP3, UCN, C9orf78,
PPY, HAVCR1, BCKDHB, RHEX, APMAP, PRR22, MS4A3, ASMT, ASIC3, CD2, DIPK2B, S100A1, SLC6A12, PRRT1B, CLDN18, CBY2, BEND2, CLEC5A, BHLHA9, TNFSF12, MZB1, PPP1R27, PECAM1, CLOCK, IFITM10,
DCAF8L2, PATL1, PKD1L1, RNF39, MYL10, SLC6A2, CYBRD1, APOL3, CNR2, TRIM77, OR52K1, SLC17A9, NRROS, FRRS1, DARS1, SHISA8, TMPRSS11A, KRTAP4-1, SRPX, HLA-G, KLRK1, NECTIN4, IL1A, IL22RA1, DUSP9,
ORM2, ABRA, COX4I2, CTRB1, NT5E, GJC2, CD163, DNMT3L, PRLHR, EYA4, SRGN, CYP26B1, KLK14, CCNY, KCNA6, PNLDC1, ZBTB12, PRSS41, H2BC1, RIIAD1, TSLIG2, MAMDC4, CCL27, RHAG, AIPL1,
TCAP, TREML2, OR1A1, COA7, ALLC, SAMD11, HRH4, MITF, FZD6, SHC1, PCDHGA3, MDFIC2, LY6H, SBSN, ZNF273, KCNJ5, XRCC6, TRIM69, NGB, GPR85, TTC19, DMTN, ZFC3H1, BMP5, ISM2,
RAVER1, CFAP77, PAQR9, SF3B2, GUCY1A1, MCHR2, GOLPH3, KCNK4, NR1I3, GIP, TRMU, ADGRE3, PLIN1, SSTR1, FBXO15, SPDYE11, C2orf66, ZNF852, TRPC7, LHX1, DNTTIP2, TRH, C1QTNF7, CILP, HMGN5,
WFDC10A, SMPDL3B, ANKRD55, PRSS54, SDR16C5, GNB5, FOXO6, BMP3, MS4A6E, CDC20B, CEACAM8, GNL3L, CSNK2A3, PTPRZ1, OR52H1, LHX3, LRRFIP2, SLC22A14, OTUD1, CD27, ACSL5, FLI1, TMEM236, ACOT12, PRICKLE4,
NHLH1, GLIPR1, NLRP6, SHE, PLGLB2, WFDC8, TAL2, TAS1R3, OSGIN1, CLEC4D, ADAMTSL2, CHRNG, CTPS2, TRADD, NPAS4, PDC, TBX1

Silenced gene: TRMT10B
